Organism: Homo sapiens
Source: Enrichr library RummaGEO DrugPerturbations 2025
Set type: genes differentially expressed after treatment with a drug or compound
Resource: https://rummageo.com/

Up-regulated or higher (970):
TSPAN1, NR1D1, ASAP1, MYBL1, APOL2, ATP6V1C2, EHD1, DKK3, CDC25B, CRIM1, IER3IP1, SLC26A1, SRPX, PLA2G4C, RALB, CAPRIN2, ESYT1, ZCCHC4, NPIPB3, THBS1, ENO2, CTRB2, ANKRD52, CREB5, SRGAP2,
FSTL1, TMEM63A, RFFL, ITGB1, ACSS1, AFF4, AFAP1, ATL3, CNEP1R1, TFPI, SERPINA6, SPRY4, WDR1, DICER1, PSMB8, MYL12A, AOX1, ARL8B, SNED1, PRDM4, USP21, ZFHX4, ULBP2, TRAM1, VPS13A,
TNS1, MYO1B, SPEG, RNF111, WEE1, SIRPA, TPM4, ADAMTS12, DNM1, PHLDA2, ADORA2B, IL4R, C4orf54, PTHLH, ABCC2, SLC39A8, ARHGAP19, TEAD1, HYCC1, EMP1, FOCAD, KLC1, BMAL2, AURKA, PTBP3,
BIRC5, OSBP2, CKAP2L, GLIPR1, CYB5R2, TMEM64, HCCS, SYT1, GTF2F2, FNBP1, HSP90AA1, MAMDC2, FHL2, OLFML2B, S1PR3, CAPN2, OSBPL6, DNMBP, SHTN1, ZFP36L2, ELL2, SLAMF7, CDC42BPA, SLC7A11, LPCAT2,
DAPK3, ENPP1, TRDMT1, TACC3, DOCK6, NFKB2, RBPMS, MCM6, SMURF1, BTN3A1, IGF2BP3, MIA3, MACF1, TBX2, OSBPL3, STIL, KIFC3, TM4SF1, RELB, PRKAA2, SLC16A9, ZYX, NKIRAS1, EBF1, THSD4,
AUP1, NR1D2, RAPH1, CACHD1, PRRG1, ADAMTS4, ZNF528, CERS2, MYO1E, CD99, STARD8, TDP1, MATN2, USP13, TBC1D22B, FAM111A, RTL9, KCNN1, MSRB3, MASTL, DLX2, MAP3K20, SH3KBP1, AP5S1, EXOSC10,
LIFR, MBNL1, ABCF1, ADAM19, SFXN1, ADAMTS14, INTS6, OPTN, SDK1, TIAM1, CPA4, RCAN2, TJP2, MYO5A, GSKIP, TEX2, AFF3, TOE1, MFSD2A, PBRM1, RESF1, FNDC3B, STX1A, SGCB, YBX3,
ABCG1, GTPBP2, DUS1L, ANKHD1-EIF4EBP3, PNRC2, GPER1, POLR2A, TNFRSF9, TUBG1, PTPN14, POU2F1, MAP1LC3B, TTC27, SORBS1, SH3BGRL3, ARHGDIB, MTOR, RABL2B, ACTA2, TRIM16, UCK2, ANTXR2, BTF3L4, C6orf47, PEDS1,
CAP1, ZNF134, TRANK1, MED14, COL27A1, RGS17, MRC2, TMEM154, BCL2L14, TLR6, KANK1, VIM, NT5C2, B4GALNT1, ENAH, STS, CAPRIN1, PCDH1, CRYBG1, TRAF1, PXDN, ITGA2, PLBD2, LONRF1, RTN4RL1,
FLOT1, NBPF10, DNAJC6, RGPD1, PDE4D, PDCD1LG2, ASPH, RPS6KB1, RANGAP1, JAG1, WDR62, ADAM12, SERPINE1, NRG1, CD46, POLR1A, PLEKHN1, ANKLE2, OGA, STK32A, RTN4, SLC4A8, TNFAIP3, CD34, FRMD4A,
NAV2, DENND4C, RGS4, NYNRIN, KATNAL1, BAZ2B, RCHY1, CD68, IGF2BP2, TMPRSS4, SRGAP1, GALNT2, DYSF, POLR1G, ADIPOR2, LTBP1, CXXC1, SLC9A7, CAPZA1, AMIGO2, KBTBD11, HIPK3, XPO4, XPR1, BHLHE41,
PDE10A, HSPA12A, GIT2, NT5DC3, ERRFI1, ETV1, CEP85, ATP2A2, CSF1, MYH9, RBM15B, PER1, SP8, DNER, BLZF1, ST3GAL3, ARPC1A, SDC1, MYH7B, NAV1, MOXD1, SRRM2, ATL1, SAMD4A, PPP2R2A,
SQSTM1, SNAPC1, SLC39A9, PDGFRB, COL13A1, RFTN1, HAT1, KLHL4, USP48, RAC2, PPM1E, NEDD4L, LRP12, PLS3, RRM2, FZD6, C1S, CCDC88A, MXD1, MILR1, RPUSD4, TCIM, DCTN4, KCNMA1, PLEC,
ACOT9, CORO2B, TSC22D2, UPP1, ADGRG6, P4HA2, LAMP2, ZEB2, DOCK5, RASAL2, ANK1, ADGRE1, PPP3CB, PPIP5K1, ATF7, PALMD, SEMA7A, TPX2, RGS20, SERINC2, CCND1, MAN2B2, CHMP7, WNK1, IRF1,
FIBCD1, BIRC3, NMT1, NTN1, KDM5B, FREM2, PGM2, BIK, HLA-B, FAM222B, AGO3, CHGB, MAN1A1, GJD3, TMEM54, HACD3, PLAGL2, ALG5, IL1A, AXL, GBP1, KLHL42, GANAB, S100A11, MYO10,
RSU1, ZNF773, TYW3, SHCBP1, MAPRE2, SH3RF3, RORA, CNTNAP1, POLK, SERINC1, TNFRSF10B, TYRO3, ZNF331, DRC9, KLF6, TLR3, PRICKLE2, FNDC3A, UBE2V1, RRP36, F3, STN1, MARK1, GBP2, PLEKHH2,
VCL, EFR3B, PPP3CA, ARHGEF28, RPE65, SCOC, USP36, TBC1D4, ELAVL2, EIF5A2, NUP98, NPLOC4, CREG2, RBM19, KDR, TRIO, LPXN, AP3M1, DCAF7, RRAS, CTTN, XDH, ADARB1, DDX52, CDC42SE1,
ARHGAP26, COL6A2, ZKSCAN2, SLC41A3, PALM2AKAP2, SLFN5, MGLL, SH3TC2, TMX3, ZWINT, PPP2R1B, NCAPD3, TSPAN9, PIP4P2, RNF114, NABP1, RAB11A, PICALM, KPNB1, SLC20A1, GPR135, HERC5, ESPL1, SH3TC1, MAN2A2,
CCDC50, ATXN7, ABI3BP, MAP3K14, TLR4, NRP1, RUNX2, PTPN12, PDLIM5, ATP8B3, PHACTR2, TUBB4B, TMC7, ANLN, UHMK1, CEP43, ITGA5, IER3, SH3GLB1, TMTC3, TRIP13, MOV10, HOMER2, SHC4, MOSMO,
SOCS2, WWTR1, SACS, FASN, VDR, LHFPL2, DNAH5, JHY, SUGP2, IQGAP3, PHLDB1, ELFN2, UBQLN1, C2CD2, FSCN1, NBPF14, ZNF610, CORO7-PAM16, WIPF1, DBN1, FXYD5, WDFY2, PAPPA, SUPT20H, BAIAP2L1,
CGNL1, DENND3, SLC16A10, PARM1, GJB2, GLS2, FBLIM1, LENG8, KPNA1, RUBCN, SYNGR2, PPP1R3B, SH2D5, ZBTB38, ARPC1B, CENPI, UBAP1, LPL, IDO1, F2R, STX3, ILDR2, ARSJ, SULF2, UNC80,
AMOTL1, PDLIM7, HMGXB3, GPAM, NAA15, MAPK1, FTL, ERAP2, TRDN, ANXA2, PTPRE, NCAM1, KAT2B, ADAMTS6, TAB2, DCBLD2, FOXG1, SPARC, C5orf15, IDH3G, TSC22D1, TMEM40, SPHK1, RAB23, SLC25A1,
UBE2C, GABARAP, NEK9, LRRK1, PHLPP2, LARGE1, CDV3, TARDBP, NQO1, QKI, S1PR1, CCDC142, NRCAM, HLA-C, TMOD1, ERO1A, ST3GAL5, SLC25A21, KIF4A, SPRED3, IL6R, MTMR2, ZNF121, GATA3, AP4E1,
ADAM23, ARL2BP, SYT16, HTR1D, MMP2, UBR4, TMEM132A, SEPTIN2, TRPM7, ANAPC7, PITPNA, SFRP1, RNF213, CAPN15, KCTD20, GCH1, RRBP1, FRMD5, IL13RA2, LRRC17, FRG2, TRAPPC14, CXADR, RAB43, UGCG,
DUSP5, RAB15, ATG7, HECW1, TSPAN5, RBM24, BCAR3, BMP6, SMURF2, RIN1, RNF38, PAX8, SLC37A2, CHRM3, MSN, ETS1, L1CAM, GSDME, ETV5, LIPH, PAIP1, LRATD2, TXNRD1, CDCA8, PSMD11,
RRAS2, IFI16, MYEOV, BAG2, MED8, SRRM1, NCEH1, SMG5, UBASH3B, BICC1, SESN1, RAB3B, ANKFY1, MORC3, SVIL, SLC38A12, SERPINE2, SLC46A3, EREG, SCAMP3, TNFRSF12A, NPR2, AKT1, PRKD2, SYNJ1,
PRKAG2, HEG1, SPAG9, NAV3, AGFG1, ZNF697, LTF, SLC2A6, ALDH1A3, TTLL7, FAM13B, COL4A2, CDK6, SLC1A3, DPYSL5, B4GALNT3, TNKS, EEIG1, GNLY, ZBTB18, PGAP6, PPIF, EGR1, THY1, MAP2K4,
HIVEP3, TMBIM6, TANC2, SLAIN2, PARP4, ANO1, PAG1, NUDT16L1, CDCA3, CRLF2, PRC1, ABR, JPT2, TGFBR3, FGF12, ATXN1, JCAD, MTCL1, ACTN1, TAPBP, FXN, ADTRP, TUBB6, CHST15, EHD4,
XPO5, FOSL1, CCNF, E2F7, COL5A2, PROCR, GAS6, TTC4, OSGIN1, SPX, PTP4A2, CD274, SRXN1, TACC2, BNC2, HSPB8, GPRC5A, AREG, TMEM245, HMMR, CLIP1, MYLK, SPOPL, FJX1, CDAN1,
CRYBG3, ETS2, AFAP1L2, SCML2, EGFR, MAFF, GADD45A, GFPT2, PTK2, MSRA, PDE4DIP, CXCL10, ARHGEF40, LATS1, LAMA4, CSNK2A2, ANKRD33B, DYNLT3, CTNNAL1, DNMT3B, SRRM3, CDKAL1, PLIN3, KIF14, PVR,
GBA2, ABL2, CDK12, HPCAL1, PLCXD3, RRAGC, CCDC9B, GRB10, FAM3C, MCAM, PLAU, MAT2A, PCNX1, MAP2K5, WNT5B, TOP2A, HOMER3, ZNF335, TACC1, SUSD2, MAMLD1, COG5, MAP4K4, SYTL5, TMEM71,
RNF223, SNTB2, NEDD4, DDAH1, PRKAB2, TIMCC, SH3RF2, CTSB, ARL6IP1, NT5E, AKIRIN1, EPHB2, ANXA5, FKBP5, DAZAP1, DUSP6, TGFBI, GPC6, HRNR, LATS2, TGM5, KIF23, YY1AP1, DPH3, MICAL2,
SYTL2, EPHA2, GBP5, CLTC, FHIP2A, LAMB1, HS6ST2, ARMH3, SPATA31E1, FAM234B, RASEF, ATP2B4, ETV4, CD180, BIRC2, GPATCH4, C4A, DLC1, GPAT3, DHX34, SERP1, DHDDS, TENM4, DDX47, EIF2B3,
HMGA2, KMT2D, MTMR12, PBX3, ASDURF, ZNF143, HIPK2, CDK17, SLC35D2, WWC2, ABCA1, YWHAB, CD70, PTX3, DYNLL1, POTEF, SOD2, PAF1, LTBP3, PLK1, CROT, PKP4, IL32, TFAP2A, ROBO4,
HSPA8, TGFA, CCDC69, HECTD2, TMEM131, CSNK1G1, DYNC1H1, P2RY1, ARHGEF10, ARFRP1, TIPE3, SP140L, MEAK7, ZZZ3, EGF, ZHX2, AKAP12, CD82, TBC1D9, TDRD7, CEP135, CPNE5, EFNA5, ABCC5, PHTF1,
NLRC5, APOL6, ACVR1C, QRICH1, ZC3H12C, USP14, ACOX2, TAF9, NOTCH2NLB, PLEK, RAB8A, INPP4B, LRP8, USP53, GADD45B, FLNA, USP40, ZC3H6, ANKRD13D, TGFBR2, RNF182, NFE2L3, SLC16A2, LIMA1, SLC12A4,
CTRB1, TFRC, IGF2R, FLII, ITGB3, GFPT1, GLT8D2, SMG9, SEC14L3, PTPRF, ATF3, DOCK10, MICAL3, SLC25A25, KAT7, TTR, TTF2, COL4A1, IQGAP1, PPM1H, KMT2A, MYLIP, ADGRE5, REEP3, BRPF3,
PDLIM3, RACGAP1, AGO4, SLC9B2, GET1, QTGAL, NMNAT2, DPH2, TTPAL, DMBT1, THSD1, PRUNE2, TUBA1C, PTCHD1, SLC45A4, PITHD1, NECAP2, WT1, CPEB2, CCN2, SPATS2L, NES, HJURP, LDLR, PEA15,
EPDR1, ANXA6, OTULINL, UAP1, DPP9, BCAR1, MMP1, TUBB3, FRS2, COL4A6, MRPL3, PPP1R18, ICOSLG, PXMP2, ABLIM3, RNF157, GOLM1, UBE2E2, TEX15, AKT3

Down-regulated or lower (1474):
RPS3A, COX6B1, SYCP2, XPC, NDUFC2, NUDT21, AADAT, P4HA1, MUC5B, SLC18B1, LOX, HEXA, PDIA4, TPI1, LGR4, SEC23A, PCCB, THRAP3, CHN1, KITLG, IGFBP2, PLEKHF2, ANXA1, THRA, RPL7A,
MIMS2, NDUFV1, PIGY, ABLIM1, KCNJ2, NREP, RPS21, NBEA, RPA3, H6PD, CHMP2A, CELF1, ALPP, HMGN3, WDFY1, ABI2, PALD1, FBXO21, AK3, RPS29, CD99L2, NDUFB9, GABPA, PCSK5, NBEAL2,
KRT13, TIMP2, CHORDC1, CCNA1, BPNT2, LAMTOR2, POU2AF3, BRI3BP, TTL, ATP5F1B, S100A4, EIF4H, ACO2, HMGN1, CASC3, CAND1, ZNF532, RPL36A, STX10, RPE, HMGB1, ATP5F1C, HIPK1, USP37, PRELID3B,
OST4, SFT2D2, SLC39A7, SEMA3A, PNRC1, MAP4K3, NMU, EPRS1, ARPC5, PRKX, BNIP3, PA2G4, KLHL29, ALCAM, KLF9, SNX2, C5orf24, PRPF40A, HS2ST1, DTX4, TLE5, CUL4B, PHF6, KLF5, RMDN1,
ERH, NME1-NME2, ACSF2, SAP30, DPP3, UQCR10, EZR, PGAP2, SF3B1, ATP6V1A, CAVIN2, GTF2H3, SH3BP5, RRAGD, MAML2, RPL41, CRTAP, WDR41, TMT1A, TRIM2, RPL19, EIF3L, RPL6, EIF4A2, TMEM106B,
DTWD2, DR1, TCEAL1, HMGN2, IFT70A, NUDCD3, RSRC1, SDHC, WDR11, MRPL24, CDCA7L, TRIM24, UNC5B, WDR76, TSPYL4, DEK, KLF13, ZNF358, CDCA7, FAM162A, PCNA, BAG5, PDE7A, GYS1, LDB2,
EGLN1, GMFB, ZNF488, PROC, HSD17B12, MACO1, SLC22A5, RPL35A, EEF2K, PXDC1, TTC39B, SSBP2, RBMS1, VAMP7, BNIP3L, XIAP, PCLAF, TXNDC16, ATP1B1, PDGFB, CTNND1, UBE2Q2, PRSS35, TMED5, B4GAT1,
SREBF2, IMPA2, MED4, TMEM128, NPEPPS, RPLP1, ZHX1, COPG1, ZBED11, PGM1, PAIP2, CCDC6, PRPS1L1, CS, PELI2, TIPRL, GNL1, TAPT1, HDAC2, NAP1L1, LSM14A, SEC61A1, PTN, ITPRID2, SRD5A1,
PFKFB2, KLHDC3, NEDD9, MED12, RFC4, ATP5MC3, RLF, DNPEP, PRKD3, TRIM29, ZNF254, SSR4, PRMT2, HOOK2, HNRNPC, ZNF213, OTOP1, PRLR, CCNY, TNPO1, GLYAT, UBTD2, RBM27, EML3, BACE1,
SLC35A4, AHCYL2, PTPRK, RNF150, ANKMY2, IDH1, PTMA, COX16, PALLD, BCAT1, HSP90AB1, EHF, SV2A, TP53RK, TKT, PALM, CNOT8, NUDCD2, PDAP1, HSDL1, SPTLC3, EXTL2, SLC25A5, ATAD2, KLHL2,
DARS1, NACA, TOP1MT, ASAP3, DIP2B, UBXN1, NAT14, STC1, RPL7, CDC42BPG, IFT57, DYNLL2, DPYSL3, HERPUD2, RCSD1, OSTC, FBXO7, GDF11, NME2, CYTH3, TMX4, EIF4A1, MDP1, CNOT12, ENOPH1,
MRPL51, FITM2, CHMP1B, TP53INP2, OXCT1, NNT, KLHDC2, RCAN2, TCEAL4, LIMK2, PFDN5, PKN2, MED28, C17orf100, STON2, UBXN4, ERBB2, PYGL, STK38, ZFP91, PRSS23, CES2, BTG1, DHFR2, MCCC2,
UBA52, PTPRA, MICOS13, SOX5, SOX2, METAP1, SLC25A3, UST, PZP, EEF1B2, PAQR4, MFAP5, STK17A, MAGED1, COA5, CSNK1G2, CHCHD2, SPCS3, TMSB4X, COL17A1, NDUFB4, C21orf91, EPM2AIP1, NBR1, ACOX1,
RAD23B, ZC3H13, RERE, LAMC3, CCNA2, B4GALT1, EFEMP1, GTF2I, CCNG2, PRRX1, RNF7, TSPAN13, DHCR24, STON1, XPO1, UQCRB, MAPK1IP1L, ARF5, MUSK, SPDL1, PDGFRA, RAB40B, DCTD, STOML2, LRIG1,
ARID5B, MECP2, BMF, ROBO1, LRATD1, RPLP2, IGFBP7, CCDC59, SSR1, DOP1A, EIF2S3, MRPL11, CD44, CLDND1, GNPTAB, ALG10B, TSLIG3B, MORF4L2, PCMTD2, MIER1, CSGALNACT2, PDCD4, RPLP0, SSRP1, RNF139,
PTPRB, TET1, NUCKS1, B3GNT2, PPP4R3B, RCAN1, TPT1, PPM1A, CYFIP2, WARS1, TCAF1, RPS2, PRCP, PRPS2, RPS20, MICU1, TMCC3, ASAH1, ATP6V0E2, FAM43A, EBAG9, RPS12, DNAL1, XPNPEP1, TRAF7,
HMGCR, USO1, STK4, FGD4, BTG2, ARLN, EIF3H, PPP1CB, SPTSSB, CBX1, SF3A3, SHMT1, ZKSCAN1, PIGX, PIP4K2B, LMO3, COL12A1, LGALS3, PI4K2B, KBTBD6, DNAJC22, GTF3A, LNPEP, SNRPG, GPM6A,
TBC1D16, PJA2, PGK1, FZD1, CANX, TAF1D, OGFRL1, REEP5, DGKA, NHS, HACD2, UBE2J1, CUL3, DNAJC10, S100A6, STAU1, RPS28, ALDH5A1, IRF2BPL, NSD1, GASK1B, RAB31, PDCD6IP, PDHA1, SH3PXD2A,
SRD5A3, RPL36, ZNF100, ASIC1, TBC1D10B, ZFR, ARL6IP6, NDUFS5, SIPA1L3, SLU7, SLF1, MPLKIP, SARAF, ANKRD50, NUP93, RPS23, ST13, TCTN3, DNAJC19, PHLDA1, RPS3, RAB28, RPL28, POLA1, SELENOF,
SEMA3C, CPLANE1, RBM3, ZBTB26, LIN7C, GPALPP1, BCL2L1, P3H4, RPL3, RSL24D1, KCTD12, NSMAF, GRAMD4, SRP9, SPAST, RNF43, PPTC7, RIOK1, PRXL2A, PTPRJ, WASF2, SOSTDC1, ZBTB22, SEPTIN6, MGAT5,
IRAK4, TXNDC12, TPD52L1, RABGAP1, POSTN, POLD3, BCLAF1, AKR1C3, CALB1, POLR2M, GRID1, VPS37A, LMNB1, EPS15, SERF2, NUP210, RTF1, IPO7, TNFAIP2, CHRDL1, NOP53, GDI2, PAFAH1B1, ALDOC, RANBP1,
ZNF436, SLC30A5, THAP12, KLHL24, TADA3, PFKL, RTN3, EFNB3, GPD2, PODXL, EEF1A1, COMMD8, DHX40, KRT14, GSE1, PTPRZ1, HNRNPR, LIMCH1, SUCLA2, LRP1B, BECN1, SNX13, MSH6, RAB8B, ADD3,
TIMP3, CDON, MEIS2, MKRN1, DAZAP2, MMAB, RPSA, DHCR7, PSMD10, ATP5PF, ZMIZ1, GLUL, PAPSS1, CHML, WDR81, C11orf71, TP53I11, RPRD1A, AP3S2, ATF6, SYF2, IRX1, AXIN2, SLC44A2, ZNF706,
MAPK8, ZNF714, SLC25A6, NTN4, CASP2, FRMD4B, LTA4H, SDHD, DNAJC5, REEP2, BICD1, SRSF10, UBE2I, FBN2, TMEM100, FBL, IFT46, SUCLG2, KLHL8, STRBP, AKR1C2, NCBP2AS2, SECISBP2L, ERGIC1, FAM111B,
SPARCL1, CERT1, FAM32A, B3GNT5, NSA2, SUCLG1, PMS2, TMED7, ACTR2, ZDHHC3, ENO1, VCAN, KCTD3, RAI14, ARPIN-AP3S2, KCNK2, HSPD1, COXFA4, NUB1, ARIH1, LOC102724428, MRPL30, CCDC25, SUMO2, ZNF639,
SHOC2, DLAT, C9orf72, PRUNE1, NUDCD1, PSKH1, SERPINF2, SEM1, FAM53B, DDX5, GXYLT1, HEY1, ECH1, UBA2, LOC102724023, HNRNPA1, ARHGEF4, ST8SIA4, SREBF1, DENND10, WIF1, PRPF38B, RPL21, WDR82, GAB2,
GARRE1, TSPAN12, PTPN18, GLRB, AKR1A1, FDFT1, MAGOHB, MBNL3, PIK3AP1, PPP1CC, HEATR5A, FAM76B, NUDT1, THUMPD1, UQCRC2, EID1, NADK, APBB2, BZW1, NRP2, PGAM4, FAU, ASB1, DUT, EBPL,
TP53INP1, IFT54, PHLPP1, ABRACL, SP8, NDUFA5, YARS1, HDAC3, ATP1A4, CHD4, TSHZ2, ALDH18A1, MCUR1, SCPEP1, HNRNPK, STMP1, TBX22, NDUFB5, PUM2, SLC7A1, TRA2B, CLPTM1L, TOMM22, PFKFB4, EFEMP2,
NEBL, UQCRH, SYBU, NUP107, BAZ2A, PRDX1, NCR3LG1, ATP5F1A, SPTSSA, ARGLU1, RPS6KL1, ZNF770, TCP1, RPS24, SYT12, RFC3, RPL37A, TMEM268, SUV39H2, GOLM2, TUFM, CD2AP, CALU, NUS1, SLC23A1,
SET, KRT18, FOLR2, FOXM1, ENY2, SNRPD2, TOMM7, NUCB1, LRRC8B, PLXNA2, G3BP2, ZNF506, HADH, ANXA2R, SLC30A6, PPP6C, IBTK, CPA6, MAVS, AKR1C1, NAB1, H2AZ1, CIRBP, YEATS2, HNRNPF,
CEP57, DDIT4, PTGES3, CXCL14, RPL8, PURB, PDS5A, UPK3B, FGFR2, TOM1L2, GOSR1, SYNM, PINK1, CP, ENSA, ATXN7L3B, PSAT1, DSPP, RILPL2, HYOU1, HSPE1, KDELR2, RYBP, MRFAP1, NRM,
AARS1, XPOT, BTG3, NDUFA2, HDDC2, ST3GAL4, TBCEL, ITFG1, GHITM, GOLGA7, SORBS3, ADAM17, RPL27A, TFCP2L1, CD9, FBLN5, CAAP1, RPL5, IL1RAP, CENPH, TMEM63C, SERINC5, UPRT, GINS1, GALNTL6,
SLC31A1, MEGF8, TMEM134, SNRPF, PDCD2, LMCD1, FNBP1L, RARS1, EPB41L1, TANC1, HNRNPD, RPL35, GIGYF2, CYBRD1, MARCKS, DDOST, CDK2, JAKMIP2, C1QTNF1, CFAP97, EDN2, EPB41L2, ZNF362, ETHE1, ARF3,
FRG1, RPL27, YWHAE, UQCRFS1, COX6C, CDH5, GDE1, HMGN4, RBMS2, COL1A2, EEF1G, RPL26, CD109, RPL31, BTBD9, EDEM1, TCF7L2, RETSAT, RARG, PDHX, NIPSNAP2, ZFP36L1, TIMM8B, CTSF, ATP5PD,
IFT25, GINM1, SLC35E1, FTH1, MRPL42, FBXW11, ZBTB21, BBOF1, MCC, ATP5PO, PLA2G12A, PDGFC, NLGN2, SMC1A, PTPRG, ARMCX3, CD24, NRBP1, FBXW2, TIA1, ALDH3A2, CSTF2T, RPS14, WDTC1, RAD21,
EGFL8, SERTAD4, TENT5A, PCNP, ZMAT2, RPL34, RPL38, PHF20, LGR6, RPS10, RPS5, ATP5F1E, MAP3K12, CARS1, C6orf15, NPM1, RALGDS, NADK2, PRKCI, MANEAL, RNF11, AIFM1, CETN2, ARL3, NDUFV2,
SOAT1, RPL22, RPL36AL, CIAO2A, DDX6, RPL10A, RPS9, ZNF736, IL13RA1, CALR, DSN1, SOX4, KLHL5, C12orf57, ATP1B3, BLOC1S5, SDC2, SF3B2, EPB41L4A, RPL37, PHGDH, SNTB1, PLEKHA1, MAT2B, RCC2,
NCOR2, CAPZA2, KDM1B, ZBTB7C, SLC4A11, AGO1, FAT4, DCPS, ALDH7A1, IMPDH2, RAP2A, ELF3, KDM4B, SRSF5, CEBPA, NUDT3, SKP1, GPD1L, RECQL, RPL4, BCL6, ENHO, MYOF, SNX7, PLOD1,
HSP90B1, CBX3, TTC33, SUMF2, PPA2, TMEM181, NDUFA1, SPRY2, CCPG1, LDLRAD4, UBE2H, HNRNPDL, PRRC2B, HNRNPH2, PRSS12, SCD, UXT, TBC1D5, GAPDH, DSCC1, IDH3B, TAF9B, BTN3A3, TMTC1, DTD1,
DNAJB11, RMND5A, PTMS, MAZ, KLRG2, KCND3, NFE2L2, CDK11B, NHSL1, RPS25, SLC35A3, HIP1, ATMIN, ACTR1B, TRAPPC9, MRPL18, JDP2, PGRMC2, VPS35, TMEM167A, TXN2, PLOD2, MRPL16, G3BP1, SNRPE,
NEK7, AUNIP, ADSS2, ZNF248, KCNN4, PLCD3, ZMYM4, CREBZF, STK38L, BBS2, OS9, EGLN3, ARHGEF7, JUP, WWC3, ZBTB33, VPS39, DACH1, ZNF512B, SHISA9, TM9SF3, DENND5A, TSNAX, RPL32, TMEM256,
LYRM7, ST6GAL1, RBL2, LTBP4, GLI3, KIF3B, RIMKLB, NONO, ARHGEF9, CEBPG, TPBG, TMED2, NRN1, PIK3C2B, STT3B, TDG, OAT, LRRC8D, HEXIM2, RUNX1, COX5B, RPL14, NR3C2, HAUS4, ANXA4,
ATP7A, SYNC, FAM171B, GPR161, PMPCB, CTBP2, CAVIN1, RIDA, SEL1L, SDHB, PPIB, PI15, ESRRA, NANOS1, RPL39, FOSL2, RBM23, PABIR2, ALG9, PCYOX1, NDUFC1, LBR, COBLL1, ZMYM3, LMAN1,
LDHB, DOCK11, PARK7, EIF3C, POGLUT1, PCDH9, TAF1, TSEN15, PLBD1, LPAR6, UBXN2B, CENPN, ZNF608, SEPTIN7, RPL12, TMTC2, ISY1-RAB43, CNPY4, STX16, KRT5, C2CD5, C6orf89, NDRG1, CFAP68, FBXO27,
MTPN, PRR11, ALDH1A1, NDUFB6, PAPSS2, HNRNPA0, KRT4, EIF2AK1, MAGEF1, EPHA3, AOPEP, KRT80, TXNDC15, DBI, APH1A, LUZP2, SNRPA, PCDH20, CRISPLD1, CARMIL1, NBDY, RNF141, PCOLCE, PEX2, CUEDC2,
SCAMP1, MTA3, CEMIP2, TRUB1, MRAS, KHDRBS1, RAB2A, LRBA, SRP14, MTR, PPP1R26, NOL4L, ATP6V0E1, GAR1, ERP29, PLD2, POLR2B, EEF2, DHX15, ABCC4, SLC39A14, SERPINF1, SELENOT, UBP1, AMMECR1L,
SUPT4H1, SCNN1A, AMOT, CA9, RPL23A, YWHAZ, SLC37A4, ASS1, PRR16, NDC1, HMGB3, TTYH3, SEMA3B, RPL17-C18orf32, RAB30, NPM3, FAM8A1, THOC3, ZRANB3, TP53, DTX3, ANP32E, APIP, SFTPA2, SLC25A23,
RPL30, TOX, COX7C, CPQ, SSH2, PDIA3, LTN1, CAPNS1, FKBP7, MIF4GD, WNT5A, FADS2, COL14A1, SLC35D1, KRR1, RBM6, ATP5PB, ZNF740, POLR1D, COPB2, IGFBP4, TXNDC5, ZNF260, MFAP3L, ZNF614,
NTRK3, COPS4, MYL6B, SRSF1, BCL11B, UBL5, NDUFS6, RPL13A, SUMO1, PRKAR2B, TOX3, IVNS1ABP, SLC9A2, THAP5, DYRK2, HAS2, TNFSF12, PRDX5, MRPL19, DYNLT2B, ZNF146, TSPAN6, PLIN4, IGFBP5, ANKRD49,
SH3BP2, RPS7, ATP11B, PLEKHB1, RPS15A, SELENBP1, PELI1, KIAA1671, TXNIP, PHB2, RAB4A, YBX1, PABPC1, CTNNB1, AIF1L, BRK1, SLC6A8, NFIX, CERK, RALGAPA1, GJA1, SYPL1, DYNC2I1, SURF4, PDPK1,
LRRC4, ILF3, MCU, RWDD4, E2F2, NACC1, BZW2, SPAAR, SERPINH1, RNGTT, MRPS21, EPHA5, PBX2, VLDLR, AEBP2, RGMA, RPL11, ZNF664, SMPD3, TUBA1B, ZNF326, SLC71A2, CNNM3, IMPDH1, AGPS,
GOLIM4, SLC30A9, MOB1A, TPD52, ACSL3, RPL29, CSNK1G3, FAM120C, MARCHF6, ALDH3A1, SMIM14, RPS6, MCM3, PPIH, DDR2, CRELD1, PIK3CA, RANBP2, RPS8, SLC39A1, LRP11, TIGD7, PHF3, LRIG3, TLN1,
MTHFD1, ATF4, RBBP4, VEZF1, BMP2, PCDH7, CDH11, KRT8, LEPROTL1, SEPTIN9, QARS1, PIK3C3, ATP6AP2, PABPN1, TAX1BP1, MTURN, OSBP, SVIP, SLC25A46, RNF168, SGMS2, TMEM123, CPNE2, TCP11L1, EIF4B,
RPS17, LASP1, ITGAV, XRCC5, SDF4, NQO2, ZFAND6, TSPAN17, RPS4X, EPOP, ATPAF1, MAGI1, ANP32A, FBXO4, CALCRL, ABCA2, AK2, GID8, SLC35B1, NUDT15, COX7B, RPL18A, COX8A, EI24, DNAJC3,
GNG5, ZBTB6, RND3, FLVCR1, GGH, CALHM5, DISP1, SP3, TM7SF2, RPL23, ASTN2, KIAA1143, UCP2, MIGA1, RPL18, PCDH18, ZFAND5, SRSF8, TSLIG2, PFN2, GNB5, IARS2, VHL, NCBP2, NDUFA13,
RBBP9, ZYG11B, PHF10, TRAM2, SYNCRIP, SLC44A1, MPC1, RPS13, ADGRL1, FGFBP3, ZNF428, GABRQ, ATXN3, ENDOD1, NPC2, TRAK2, CTDSP2, COL11A1, RAB13, MRPL13, PIK3R3, ARMC6, RPS27, GNPDA1, GOLGA2,
CALM1, ALDH1L2, TOMM20, CPNE3, RPL15, NECTIN1, BGN, PFKFB3, SLC6A9, NRAS, RIPOR2, PPP4R2, RPS11, CPOX, SINHCAF, GSN, SCAF11, SCD5, SLBP, SLC38A1, RPS6KA2, TK2, STK16, DDB2, ETF1,
DCP1A, FSTL5, ARRDC3, CSRP2, PREPL, CDC7, SLC30A1, RPS27A, COLEC11, ERGIC3, ATRAID, CD302, NIPSNAP1, IDE, PGRMC1, LAYN, NASP, FRMD3, TTC28, RPS18, SAMD1, CTSV, SND1, SDHA, FMNL2,
GM2A, MXD4, MED20, CASD1, GCLM, DNASE2, HDAC1, HNRNPA2B1, EIF3E, SOX21, TMED10, PYURF, SUPT16H, DCK, AOC1, KRT15, COX4I1, CBX5, MTUS1, HFE, TGFBR1, RAB5B, PHYH, RPF2

Gene set: GSE225869 3 V 0 TEMOZOLOMIDE HUMAN
Study: GSE225869
